TGFBR1 knockdown 96h PC3
Homo sapiens, Enrichr library L1000 Kinase and GPCR Perturbations

Set type: genes differentially expressed after knockdown, knockout, mutation or overexpression of the named gene
Resource: https://clue.io/

Up-regulated or higher (300):
ABCD4, ACTG1, ADAM15, ADAM18, ADAM7, ADGB, ADGRV1, ADRB3, AGFG2, AGRP, AKIRIN2-AS1, ALDOA, ALPG, ALPI, AMELX, ANKMY1, APOL5, ARSJ, ART4, ARVCF, ASMTL-AS1, B4GALT1, BMP8A, BMX, BRS3,
BTNL3, BTRC, BUD31, C14ORF56, C1orf159, CACNA1B, CACNA1G, CACNA1I, CASP9, CBFA2T2, CCDC33, CCDC82, CCDC9, CCZ1, CDK13, CELF3, CHAT, CHM, CHRNA10, CHRNB3, CHRND, CHRNE, CLUL1, CNGB1, COL13A1,
COLEC10, COQ6, CRISP1, CRYBG2, CTAGE1, CTF1, CYP19A1, CYTH3, DKFZP434A062, DKFZP434C153, DLGAP4, DLK2, DMPK, DNAAF8, DNAH2, DNAH3, DNAH6, DNAI4, DNAJC16, DPF1, DRD2, DRICH1, DUX1, E2F1, EBF2,
ECE2, EEF1D, EIF1, EIF3F, ENTPD7, ETV3, F11, FAM153A, FAM174B, FARS2, FER1L4, FETUB, FLJ11710, FNDC4, FOXE3, FRMD4B, FRMD8, FZD8, GAB1, GABRR1, GABRR2, GBX1, GDPD2, GFRA2, GFRA3,
GGA3, GIPR, GON4L, GPT, GRIK1, GSK3A, GUCY2F, H2BC13, HPS1, HTR4, IER3, IFNA16, IFNA2, IFNA8, IFNW1, IGHA1, IL22, INE1, INSL6, INSRR, ITGB1, JHY, JMJD6, KCNV2, KIAA1654,
KIF25-AS1, KIR2DL1, KIR2DL4, KLHL22, KPLCE, KRT19P2, KRTAP1-3, KRTAP2-4, LATS1, LGALS13, LINC00474, LINC00588, LINC01558, LINC01565, LINC02249, LOC100129648, LOC100130331, LOC100507164, LOC440792, LOC644450, LPAL2, LRTM1, LUZP4, LYN, LZTR1,
LZTS1, MAPK4, MPP2, MR1, MT4, MUL1, MYEF2, MYF5, NBR2, NCR2, NDST4, NDUFAF5, NEU2, NFKBIB, NLGN3, NPAS3, NPFF, NPFFR1, NPY6RP, NR1I3, NRP2, NUDT7, OBSCN, OLAH, OR12D3,
OR1F1, OR2J2, OR3A2, OR3A3, OR7C2, OTUD7B, OXCT2, PAPPA2, PAX3, PAX7, PCDHB1, PCNX2, PDIA2, PHF20, PI4K2A, PIN1P1, PITX3, PKDREJ, PLA2G2E, PLD1, POU4F2, PPP3CB, PRDM10, PRMT2, PRO2012,
PRR34, PRY, PSEN2, PSG1, PSG2, PSG3, PTPRH, QPCTL, RAP1GAP, RARS2, RBPJL, RERE, RFX3, RHPN1-AS1, RLBP1, RNF122, RNF185, ROS1, RPL12, RPL13A, RPL22, RPS20, RPS28, RRH, RUNX2,
SAMD4B, SEC14L5, SELPLG, SGCD, SGPL1, SHBG, SHPK, SIM1, SLC19A4P, SLC22A14, SLC25A30, SLC35A2, SLC39A9, SLC9A7, SMARCC1, SMIM2, SNTB2, SNTG2, SNX13, SOCS3, SOX2, SPIDR, SPTLC3, SSTR3, ST3GAL4,
ST8SIA2, STK3, SYT12, TAAR5, TBC1D22A, TBCD, TBL1Y, TBX4, TCF12, TCIRG1, TCL6, TEX28, TEX41, TGFB3, TIGD6, TIMM17B, TMED1, TMEM143, TMEM94, TMUB2, TNFRSF10D, TNN, TNP2, TNXB, TP53AIP1,
TRIM62, TRIO, TRPV5, TTC21B, TTLL5, TUB, ULK4, UTP14C, UTY, VCX2, VPS33A, VWA7, WDTC1, WRNIP1, WSCD2, YIF1B, ZBTB40, ZDHHC17, ZFAND3, ZFR2, ZNF446, ZNF471, ZNF586, ZNF613, ZNRF4

Down-regulated or lower (300):
AARSD1, ABCC8, ABCF2, ABI3BP, ADAM22, ADAMTS7, ADRB1, AKAP5, AKT2, ALKBH4, ANAPC13, ANKRD27, ANKRD34C, ANKRD53, ANKS1B, AP4E1, APTX, ARHGAP28, ARMC8, ASCL2, ATG3, ATP5F1B, BARX2, BEST2, BFSP1,
BRSK2, BTBD7, BTF3P11, C5AR2, CABP5, CAD, CADM3, CADM4, CAMK2A, CAMK4, CARD10, CATSPERG, CCAR2, CCHCR1, CCL16, CCL24, CCR8, CD28, CDH20, CDH8, CDK10, CDK3, CDK7, CDKL5, CEP97,
CERT1, CGREF1, CHD5, CHMP4A, CLEC4E, CLIC4, CLN6, CLTB, CMA1, CNOT4, COA1, COL19A1, CPLX2, CPNE7, CRACDL, CRHR1, CRY2, CRYBA1, CST8, CYP2U1, DCAF15, DDX51, DGCR5, DHRS7, DICER1,
DLD, DLL3, DMC1, DOC2A, DRD4, DTX2, DTX3, DUS4L, EBNA1BP2, EDN2, EFNA2, EHMT2, ELOA2, ELOVL6, ELP6, EML3, ENOPH1, ERC2-IT1, ESRRB, EXT1, F2RL3, FAABTP, FAM106A, FASTKD4, FBXO22,
FDPS, FEZF2, FGF22, FOXD2, GABRA3, GAST, GCM1, GLRA1, GOLGA2P5, GRIN2D, GRM1, GRTP1, GVINP1, H1-1, H2AP, HAUS5, HBS1L, HCG4B, HGS, HIRIP3, HMGB1, HMGN4, HMGN5, HNRNPA3P1, HNRNPC,
HOXD12, HR44, HSPA1L, HTR1E, HTRA2, ITFG2, ITPKA, JPH3, KCNH6, KHDRBS2, KIF1C, KIR2DS3, KLF17P1, KLHL27, KLHL35, KRT35, L2HGDH, LAMB4, LINC00837, LOC51145, LOC57399, LRIT1, LY6G6E, MAGEC3, MIR622,
MLL4, MOB1A, MOS, MRPL16, MTA2, MTERF4, MYCN, MYRF, NAA35, NCBP1, NDUFA5, NFIX, NIN, NKRF, NOAZFP, NOL10, NOVA2, NPY2R, NR2F6, OPN1SW, OPRM1, OR1A2, OR7E87P, PART1, PAX8,
PBOV1, PCDHA2, PCDHGC3, PDC, PDE12, PDE6H, PDHA1, PDX1, PEX5L, PFDN6, PHC3, PIK3CB, PIK3R2, PKNOX1, PLAA, PLCH1, PLEKHG3, PMS2P2, POLR2I, POLR3F, POM121, POU6F2, PPARA, PPARD, PPIA,
PPP2R5A, PSMD12, PSORS1C1, PTPRJ, PURG, RAB8A, RAC3, RAD17, RAD21L1, RAD23B, RBMXL2, RBMY2FP, RFC1, RFWD3, RFXAP, RGSL1, RNF17, RNF31, ROCK2, RPA3, RPL10, RPL7, RPL8, RPS16, RPS3A,
RPS6, SAFB2, SBF1, SDHB, SHANK1, SHH, SIRPB1, SIX6, SLC35D1, SLC4A1AP, SLC5A6, SMAD6, SMAD9, SMG7-AS1, SMNDC1, SNRPD3, SNX29, SOX14, SPACA1, SRRT, SRY, SSTR1, ST8SIA3, SUMO1, SUV39H2,
SYCP1, SYNGR4, SYPL1, TAAR3P, TAF7L, TBR1, TBX10, TCP10L, TDRKH, TEF, THUMPD1, TIMM8A, TMEM74B, TNPO2, TRIM46, TRMT1, TRPC1, TRPC5, TSKS, TSPO2, TSPY1, TSSK1B, TUBA8, TUBGCP5, U2SURP,
URB1, USH1C, VIPR2, VPS53, WAPL, WDR33, WNT2B, XCR1, ZDHHC6, ZIC4, ZMYM5, ZNF335, ZNF407, ZNF41, ZNF442, ZNF480, ZNF614, ZNF669, ZNF839, ZP2, ZPR1P1, ZSCAN12, ZSCAN32, ZSCAN5A, ZSWIM1
